Organism: Homo sapiens
Source: BioGRID ORCS
Library: Brunello (human) (CRISPRn, knockout, Cas9)
Format: Pool, positive selection
Genes scored: 19910
Analysis: MaGeCK
Hit criterion: Score.2 (p-Value) < 0.1 AND Score.4 (sgRNA number) > 3.0
Study: Vervoort SJ (2021), PMID 34004147

Hits (110):
- IPPK (inositol-pentakisphosphate 2-kinase): MAGeCK pos score 2.6e-06
- XPR1 (xenotropic and polytropic retrovirus receptor 1): MAGeCK pos score 7.89e-06
- SNX22 (sorting nexin 22): MAGeCK pos score 2.44e-05
- PPP2R2A (protein phosphatase 2 regulatory subunit Balpha): MAGeCK pos score 3.13e-05
- INTS6 (integrator complex subunit 6): MAGeCK pos score 4.7e-05
- TMED2 (transmembrane p24 trafficking protein 2): MAGeCK pos score 5.67e-05
- COPS7A (COP9 signalosome subunit 7A): MAGeCK pos score 8.21e-05
- TRPC1 (transient receptor potential cation channel subfamily C member 1): MAGeCK pos score 8.45e-05
- LUC7L2 (LUC7 like 2, pre-mRNA splicing factor): MAGeCK pos score 0.000158
- KIDINS220 (kinase D interacting substrate 220): MAGeCK pos score 0.000222
- PIGR (polymeric immunoglobulin receptor): MAGeCK pos score 0.000229
- USP24 (ubiquitin specific peptidase 24): MAGeCK pos score 0.000273
- CUL1 (cullin 1): MAGeCK pos score 0.000297
- TTC19 (tetratricopeptide repeat domain 19): MAGeCK pos score 0.000346
- OR2A7 (olfactory receptor family 2 subfamily A member 7): MAGeCK pos score 0.000349
- TRIM26 (tripartite motif containing 26): MAGeCK pos score 0.000436
- KBTBD6 (kelch repeat and BTB domain containing 6): MAGeCK pos score 0.000448
- ZNF117 (zinc finger protein 117): MAGeCK pos score 0.000594
- ARID1B (AT-rich interaction domain 1B): MAGeCK pos score 0.000601
- MAGEE2 (MAGE family member E2): MAGeCK pos score 0.000683
- ZFAND4 (zinc finger AN1-type containing 4): MAGeCK pos score 0.000704
- ARMH2 (armadillo like helical domain containing 2): MAGeCK pos score 0.000711
- SCN11A (sodium voltage-gated channel alpha subunit 11): MAGeCK pos score 0.000764
- SERINC1 (serine incorporator 1): MAGeCK pos score 0.000802
- FAM186A (family with sequence similarity 186 member A): MAGeCK pos score 0.000804
- SPATA8 (spermatogenesis associated 8): MAGeCK pos score 0.00092
- IGSF1 (immunoglobulin superfamily member 1): MAGeCK pos score 0.000939
- GGCT (gamma-glutamylcyclotransferase): MAGeCK pos score 0.000965
- ZNF276 (zinc finger protein 276): MAGeCK pos score 0.000966
- SPAG7 (sperm associated antigen 7): MAGeCK pos score 0.00103
- CPNE3 (copine 3): MAGeCK pos score 0.00103
- RANBP6 (RAN binding protein 6): MAGeCK pos score 0.00109
- ERBB3 (erb-b2 receptor tyrosine kinase 3): MAGeCK pos score 0.00109
- ARPC2 (actin related protein 2/3 complex subunit 2): MAGeCK pos score 0.00113
- CYP4F3 (cytochrome P450 family 4 subfamily F member 3): MAGeCK pos score 0.00118
- COX7A2 (cytochrome c oxidase subunit 7A2): MAGeCK pos score 0.00124
- LINC03034 (long independently transcribed non-coding RNA 3034): MAGeCK pos score 0.00125
- ADAMTS3 (ADAM metallopeptidase with thrombospondin type 1 motif 3): MAGeCK pos score 0.00135
- IRAK1BP1 (interleukin 1 receptor associated kinase 1 binding protein 1): MAGeCK pos score 0.0014
- CLVS2 (clavesin 2): MAGeCK pos score 0.00143
- ATP7A (ATPase copper transporting alpha): MAGeCK pos score 0.00145
- KCNA2 (potassium voltage-gated channel subfamily A member 2): MAGeCK pos score 0.00146
- MPRIP (myosin phosphatase Rho interacting protein): MAGeCK pos score 0.00154
- CACNA1B (calcium voltage-gated channel subunit alpha1 B): MAGeCK pos score 0.00156
- PPP1CC (protein phosphatase 1 catalytic subunit gamma): MAGeCK pos score 0.00163
- RGMB (repulsive guidance molecule BMP co-receptor b): MAGeCK pos score 0.00168
- GATD1 (glutamine amidotransferase class 1 domain containing 1): MAGeCK pos score 0.0017
- XAGE2 (X antigen family member 2): MAGeCK pos score 0.00174
- KIFAP3 (kinesin associated protein 3): MAGeCK pos score 0.00174
- KMT2C (lysine methyltransferase 2C): MAGeCK pos score 0.00181
- PTER (phosphotriesterase related): MAGeCK pos score 0.00194
- NPAS1 (neuronal PAS domain protein 1): MAGeCK pos score 0.00206
- TMEM88 (transmembrane protein 88): MAGeCK pos score 0.00212
- ACOT13 (acyl-CoA thioesterase 13): MAGeCK pos score 0.00217
- TXNIP (thioredoxin interacting protein): MAGeCK pos score 0.00223
- BICD2 (BICD cargo adaptor 2): MAGeCK pos score 0.00225
- HNRNPUL1 (heterogeneous nuclear ribonucleoprotein U like 1): MAGeCK pos score 0.00228
- HNRNPUL2 (heterogeneous nuclear ribonucleoprotein U like 2): MAGeCK pos score 0.00228
- BTBD6 (BTB domain containing 6): MAGeCK pos score 0.00228
- P3H3 (prolyl 3-hydroxylase 3): MAGeCK pos score 0.00237
- DPPA5 (developmental pluripotency associated 5): MAGeCK pos score 0.00247
- GRAMD1A (GRAM domain containing 1A): MAGeCK pos score 0.00266
- ZNF793 (zinc finger protein 793): MAGeCK pos score 0.00267
- PPFIA1 (PPFI scaffold protein A1): MAGeCK pos score 0.00279
- KRTAP24-1 (keratin associated protein 24-1): MAGeCK pos score 0.00283
- YWHAE (tyrosine 3-monooxygenase/tryptophan 5-monooxygenase activation protein epsilon): MAGeCK pos score 0.00283
- RNF6 (ring finger protein 6): MAGeCK pos score 0.00284
- TST (thiosulfate sulfurtransferase): MAGeCK pos score 0.00284
- SLC10A5 (solute carrier family 10 member 5): MAGeCK pos score 0.00285
- FXYD6-FXYD2 (FXYD6-FXYD2 readthrough): MAGeCK pos score 0.00291
- HDGFL3 (HDGF like 3): MAGeCK pos score 0.00315
- MIER3 (MIER family member 3): MAGeCK pos score 0.00315
- SPAG5 (sperm associated antigen 5): MAGeCK pos score 0.00319
- PRR29 (proline rich 29): MAGeCK pos score 0.0032
- DVL1 (dishevelled segment polarity protein 1): MAGeCK pos score 0.0032
- ETV4 (ETS variant transcription factor 4): MAGeCK pos score 0.00323
- SRGN (serglycin): MAGeCK pos score 0.0035
- UCK2 (uridine-cytidine kinase 2): MAGeCK pos score 0.00362
- GMPR2 (guanosine monophosphate reductase 2): MAGeCK pos score 0.00376
- FAM204A (family with sequence similarity 204 member A): MAGeCK pos score 0.00387
- FASTKD1 (FASTK mitochondrial RNA regulator 1): MAGeCK pos score 0.00399
- CATSPERQ (catsper channel auxiliary subunit theta): MAGeCK pos score 0.00404
- TACC2 (transforming acidic coiled-coil containing protein 2): MAGeCK pos score 0.00422
- TPR (translocated promoter region, nuclear basket protein): MAGeCK pos score 0.00423
- KIT (KIT proto-oncogene, receptor tyrosine kinase): MAGeCK pos score 0.00425
- WSCD1 (WSC domain sialate O sulfotransferase 1): MAGeCK pos score 0.00429
- RAB41 (RAB41, member RAS oncogene family): MAGeCK pos score 0.00431
- AXIN2 (axin 2): MAGeCK pos score 0.00445
- PDLIM1 (PDZ and LIM domain 1): MAGeCK pos score 0.00451
- STK10 (serine/threonine kinase 10): MAGeCK pos score 0.00459
- TMC7 (transmembrane channel like 7): MAGeCK pos score 0.00474
- PAGE2 (PAGE family member 2): MAGeCK pos score 0.00476
- REPS2 (RALBP1 associated Eps domain containing 2): MAGeCK pos score 0.00478
- GJB1 (gap junction protein beta 1): MAGeCK pos score 0.00481
- INIP (INTS3 and NABP interacting protein): MAGeCK pos score 0.00482
- SOCS4 (suppressor of cytokine signaling 4): MAGeCK pos score 0.00483
- PNPLA5 (patatin like domain 5, triacylglycerol lipase): MAGeCK pos score 0.0049
- RPL3L (ribosomal protein L3 like): MAGeCK pos score 0.00501
- PDILT (protein disulfide isomerase like, testis expressed): MAGeCK pos score 0.00505
- SLC7A3 (solute carrier family 7 member 3): MAGeCK pos score 0.00513
- NFIB (nuclear factor I B): MAGeCK pos score 0.00519
- GRPR (gastrin releasing peptide receptor): MAGeCK pos score 0.00523
- KCTD3 (potassium channel tetramerization domain containing 3): MAGeCK pos score 0.00525
- BLOC1S6 (biogenesis of lysosomal organelles complex 1 subunit 6): MAGeCK pos score 0.00533
- DDX52 (DExD-box helicase 52): MAGeCK pos score 0.00551
- TRPC4AP (transient receptor potential cation channel subfamily C member 4 associated protein): MAGeCK pos score 0.00558
- EEF1D (eukaryotic translation elongation factor 1 delta): MAGeCK pos score 0.00559
- BEST1 (bestrophin 1): MAGeCK pos score 0.0056
- MYO1G (myosin IG): MAGeCK pos score 0.0056
- REXO2 (RNA exonuclease 2): MAGeCK pos score 0.00564

Screen: Increased resistance to drug in MV4-11, Dinaciclib 10 nM
KO of the hit gene results in increased proliferation in the presence of the CDK9 inhibitor Dinaciclib
Cells: MV4-11 (Acute Myeloid Leukemia Cell Line)
Setup: Drug Exposure, 21 Days, Dinaciclib 10 nM
Phenotype: response to chemicals
